CPC008 HEPG2 6H-wortmannin-10.0
Homo sapiens, Enrichr library LINCS L1000 Chem Pert

Set type: genes differentially expressed after treatment with a drug or compound
Resource: https://clue.io/

Up-regulated or higher (94):
IL22RA1 DENR AKR1A1 NEUROG3 LAP3 MAP2K2 DENND5B MTMR7 CDK10 APEH ATP2B1 BBX PKP3 TLCD3A PACSIN3 PPP1R17 ATXN7L1 PMS2P5 BPESC1 B9D2 ATP8A1 ELAC2 CGREF1 DBH LOX
BLVRB ARHGAP32 CASP6 CLDN3 BRAP SLC5A6 COL1A1 EBP HEMK1 AKIRIN2-AS1 H2BC21 DNAH3 PSMA7 PPARG LSM14A NCR3 PLCB3 ZWILCH CROCC ECEL1 GNG5 LOC644450 VWA7 MEIS3P1 ERAP1
FDFT1 ACAP1 IFT81 HFE CLPX RASGRP2 CEP57 ANXA2P2 CD6 CYP51A1 PTPN13 ELOVL5 CREM NAV2 NFX1 ARFGAP1 ATP2C1 EHD3 GREM2 ARID1A PPID EDNRB CACYBP DSG2 TNK2
GFAP ANXA2P1 ARHGAP25 ATP6V0E1 LAGE3 ERLIN1 MYO10 CHRNG CR2 DDR2 GM2A ASCL1 IQCH EMX1 CRB1 DKK3 ZFAND5 CYP4A11 EPHA3

Down-regulated or lower (65):
- ACOX1 (acyl-CoA oxidase 1)
- ADM (adrenomedullin)
- AFF1 (ALF transcription elongation factor 1)
- AGBL3 (AGBL carboxypeptidase 3)
- AP2B1 (adaptor related protein complex 2 subunit beta 1)
- APOE (apolipoprotein E)
- APOOL (apolipoprotein O like)
- ATG9A (autophagy related 9A)
- BNIP3 (BCL2 interacting protein 3)
- BTF3P11 (basic transcription factor 3 pseudogene 11)
- CA12 (carbonic anhydrase 12)
- CARTPT (CART prepropeptide)
- CCHCR1 (coiled-coil alpha-helical rod protein 1)
- CFAP298 (cilia and flagella associated protein 298)
- COPB2 (coat protein complex I subunit beta 2)
- CREB3L1 (cAMP responsive element binding protein 3 like 1)
- CTNNA1 (catenin alpha 1)
- DPT (dermatopontin)
- DYRK2 (dual specificity tyrosine phosphorylation regulated kinase 2)
- EDA2R (ectodysplasin A2 receptor)
- ETF1 (eukaryotic translation termination factor 1)
- FBLN1 (fibulin 1)
- FTSJ1 (FtsJ RNA 2'-O-methyltransferase 1)
- GATD3 (glutamine amidotransferase class 1 domain containing 3)
- GNPDA1 (glucosamine-6-phosphate deaminase 1)
- GUF1 (GTP binding elongation factor GUF1)
- H2BC8 (H2B clustered histone 8)
- IGF2R (insulin like growth factor 2 receptor)
- IL6ST (interleukin 6 cytokine family signal transducer)
- ILK (integrin linked kinase)
- INF2 (inverted formin 2)
- ING1 (inhibitor of growth family member 1)
- KCND2 (potassium voltage-gated channel subfamily D member 2)
- KDSR (3-ketodihydrosphingosine reductase)
- MTCL1 (microtubule crosslinking factor 1)
- NHLRC2 (NHL repeat containing 2)
- NPEPL1 (aminopeptidase like 1)
- NUP62 (nucleoporin 62)
- PIP4K2A (phosphatidylinositol-5-phosphate 4-kinase type 2 alpha)
- POLR1HASP (POLR1H antisense, pseudogene)
- PRL (prolactin)
- PSEN1 (presenilin 1)
- REEP4 (receptor accessory protein 4)
- RFPL2 (ret finger protein like 2)
- RPA1 (replication protein A1)
- RREB1 (ras responsive element binding protein 1)
- SEC22B (SEC22 homolog B, vesicle trafficking protein)
- SLC25A16 (solute carrier family 25 member 16)
- SMC4 (structural maintenance of chromosomes 4)
- SMYD3 (SET and MYND domain containing 3)
- SOX11 (SRY-box transcription factor 11)
- SPINK2 (serine peptidase inhibitor Kazal type 2)
- TFCP2 (transcription factor CP2)
- ZNF839 (zinc finger protein 839)
- ZNF84 (zinc finger protein 84)
- ZNF93 (zinc finger protein 93)
- ZNHIT1 (zinc finger HIT-type containing 1)
- ZNRF4 (zinc and ring finger 4)
- ZP2 (zona pellucida glycoprotein 2)
- ZPBP (zona pellucida binding protein)
- ZRSR2 (zinc finger CCCH-type, RNA binding motif and serine/arginine rich 2)
- ZSCAN12 (zinc finger and SCAN domain containing 12)
- ZSCAN16 (zinc finger and SCAN domain containing 16)
- ZYX (zyxin)
- ZZEF1 (zinc finger ZZ-type and EF-hand domain containing 1)
